Organism: Homo sapiens
Source: Harmonizome dataset LINCS L1000 CMAP Signatures of Differentially Expressed Genes for Small Molecules
Set type: small molecule perturbation
Association: gene-small molecule associations by differential expression of gene following small molecule perturbation
Measurement: gene expression by L1000 assay

Increased expression (173):
1060P11.3, A2M, ADAM22, ADGRL2, AKT3, ALDH5A1, ALOX5, ALOX5AP, ANOS1, APBB2, ARHGDIB, ARMCX1, ATP11B, AZGP1, BEX4, BTG2, BUB1B, C1orf56, CA1, CASP10, CCL5, CCR2, CD14, CD74, CD93,
CDC42EP3, CDH13, CDH3, CDK14, CLEC5A, CORO1A, CPE, CRYBG1, CSTA, CXCL10, CXCL11, CXCR4, DCHS1, DENND1B, DIO1, DIPK1A, DLK1, DMD, DPYD, ELAVL4, ENTPD1, ESM1, FHL1, FILIP1L, FLT1,
FRY, FSD1, FUT1, FZD1, GABRP, GALC, GASK1B, GJA1, GNLY, GPR18, GREB1, H1-10, H1-2, H2AC6, H2AZ2, HACD1, HBB, HLA-DQA1, HOPX, IFI16, IFITM1, IFNAR1, IGFBP2, IRAG2, IRF9,
ISOC1, ITGA4, KCNK3, KCTD12, KDR, LAMP3, LOC100505650, LPAR6, MAN1A1, MAOA, MAP3K7CL, MEF2C, MEIS2, MPPED2, MSMB, MTERF3, MX1, MYBPC1, NCAM1, NCF2, NEB, NPIPB3, NR1H2, NREP, NRP1,
P3H2, PAFAH1B1, PDE8B, PDLIM3, PECAM1, PEG10, PEG3, PIK3CA, PLA2G4A, PLCB1, PNMA8A, PRKACA, PRKAR2B, PRKCQ, PRP4K, PRUNE2, PTGER4, PTPRK, RAD21, RCBTB2, RFNG, RFTN1, RGCC, RGS5, RNH1,
RSU1, RTN1, RTN2, RUBCNL, S100A1, S100A8, SCPEP1, SEPTIN6, SERPINA1, SERPINF1, SGK1, SLC2A5, SLC5A3, SMC3, SNAP25, SNX10, SOX11, SPARCL1, SPON2, SPRED2, SRGN, SSBP2, STMN2, STON1, SULF1,
TACSTD2, TAL1, TBC1D9, TCF4, TCTA, TLK2, TMEM158, TMEM35A, TMSB15A, TNFSF10, TRIB3, TRIM13, UBE2L6, VAMP1, VEGFA, VSNL1, VTCN1, XAF1, XIST, YWHAH, ZEB1, ZFP36, ZNF274

Decreased expression (90):
- NNMT (nicotinamide N-methyltransferase)
- LPAR1 (lysophosphatidic acid receptor 1)
- CST3 (cystatin C)
- TNC (tenascin C)
- SLIRP (SRA stem-loop interacting RNA binding protein)
- LMNA (lamin A/C)
- BUD23 (BUD23 rRNA methyltransferase and ribosome maturation factor)
- RAB13 (RAB13, member RAS oncogene family)
- CXCL2 (C-X-C motif chemokine ligand 2)
- STOM (stomatin)
- PPA2 (inorganic pyrophosphatase 2)
- RPS27L (ribosomal protein S27 like)
- GPX3 (glutathione peroxidase 3)
- TSPAN8 (tetraspanin 8)
- F3 (coagulation factor III, tissue factor)
- PRKCZ (protein kinase C zeta)
- CCL21 (C-C motif chemokine ligand 21)
- FKBP10 (FKBP prolyl isomerase 10)
- NFIB (nuclear factor I B)
- PDGFA (platelet derived growth factor subunit A)
- ZCCHC24 (zinc finger CCHC-type containing 24)
- S100A11 (S100 calcium binding protein A11)
- PON2 (paraoxonase 2)
- JPT1 (Jupiter microtubule associated homolog 1)
- CHMP1B (charged multivesicular body protein 1B)
- ENOPH1 (enolase-phosphatase 1)
- CDKN2A (cyclin dependent kinase inhibitor 2A)
- COL2A1 (collagen type II alpha 1 chain)
- SRSF7 (serine and arginine rich splicing factor 7)
- TNFRSF10B (TNF receptor superfamily member 10b)
- SERPINE2 (serpin family E member 2)
- HOMER1 (homer scaffold protein 1)
- PFKP (phosphofructokinase, platelet)
- FAM222B (family with sequence similarity 222 member B)
- PMEPA1 (prostate transmembrane protein, androgen induced 1)
- S100A2 (S100 calcium binding protein A2)
- PPP3CA (protein phosphatase 3 catalytic subunit alpha)
- SLC20A1 (solute carrier family 20 member 1)
- S100A10 (S100 calcium binding protein A10)
- ITPR3 (inositol 1,4,5-trisphosphate receptor type 3)
- RPL37A (ribosomal protein L37a)
- CRIP1 (cysteine rich protein 1)
- SLC4A4 (solute carrier family 4 member 4)
- LAMC2 (laminin subunit gamma 2)
- RCN1 (reticulocalbin 1)
- FABP5 (fatty acid binding protein 5)
- ECI2 (enoyl-CoA delta isomerase 2)
- TECR (trans-2,3-enoyl-CoA reductase)
- PRSS2 (serine protease 2)
- CYBA (cytochrome b-245 alpha chain)
- TSPAN3 (tetraspanin 3)
- LAGE3 (L antigen family member 3)
- SPINK1 (serine peptidase inhibitor Kazal type 1)
- TOX3 (TOX high mobility group box family member 3)
- SFN (stratifin)
- BDH2 (3-hydroxybutyrate dehydrogenase 2)
- IGF1R (insulin like growth factor 1 receptor)
- HES1 (hes family bHLH transcription factor 1)
- G0S2 (G0/G1 switch 2)
- PTGES (prostaglandin E synthase)
- CPS1 (carbamoyl-phosphate synthase 1)
- HIGD1A (HIG1 hypoxia inducible domain family member 1A)
- CXCL14 (C-X-C motif chemokine ligand 14)
- NPC2 (NPC intracellular cholesterol transporter 2)
- BZW1 (basic leucine zipper and W2 domains 1)
- TM4SF1 (transmembrane 4 L six family member 1)
- HOXC6 (homeobox C6)
- EI24 (EI24 autophagy associated transmembrane protein)
- PEBP1 (phosphatidylethanolamine binding protein 1)
- LTBP1 (latent transforming growth factor beta binding protein 1)
- AGR2 (anterior gradient 2, protein disulphide isomerase family member)
- TOB1 (transducer of ERBB2, 1)
- LYPLA1 (lysophospholipase 1)
- GMDS (GDP-mannose 4,6-dehydratase)
- PCM1 (pericentriolar material 1)
- TFPI (tissue factor pathway inhibitor)
- TFF3 (trefoil factor 3)
- S100P (S100 calcium binding protein P)
- RRAGD (Ras related GTP binding D)
- TCN1 (transcobalamin 1)
- SET (SET nuclear proto-oncogene)
- CDC20 (cell division cycle 20)
- UAP1 (UDP-N-acetylglucosamine pyrophosphorylase 1)
- KRT10 (keratin 10)
- SLC39A8 (solute carrier family 39 member 8)
- AMFR (autocrine motility factor receptor)
- RPL27A (ribosomal protein L27a)
- CALM1 (calmodulin 1)
- SEPTIN11 (septin 11)
- LIF (LIF interleukin 6 family cytokine)

Gene list: BRD-K87990216_Piretanide_HCC515_24.0_h_10.0_um
